Organism: Homo sapiens
Source: Enrichr library LINCS L1000 Chem Pert
Set type: genes differentially expressed after treatment with a drug or compound
Resource: https://clue.io/

Up-regulated or higher (21):
- APOE (apolipoprotein E)
- HBB (hemoglobin subunit beta)
- NOS3 (nitric oxide synthase 3)
- ALG8 (ALG8 alpha-1,3-glucosyltransferase)
- HNRNPH3 (heterogeneous nuclear ribonucleoprotein H3)
- CLN8 (CLN8 transmembrane ER and ERGIC protein)
- ATXN2L (ataxin 2 like)
- TMEM106C (transmembrane protein 106C)
- CALU (calumenin)
- PHKB (phosphorylase kinase regulatory subunit beta)
- NOX4 (NADPH oxidase 4)
- IFT81 (intraflagellar transport 81)
- BCL10 (BCL10 immune signaling adaptor)
- CEP76 (centrosomal protein 76)
- BCKDK (branched chain keto acid dehydrogenase kinase)
- NOTCH1 (notch receptor 1)
- CPD (carboxypeptidase D)
- KAT8 (lysine acetyltransferase 8)
- TCF12 (transcription factor 12)
- EMC7 (ER membrane protein complex subunit 7)
- ADH5 (alcohol dehydrogenase 5 (class III), chi polypeptide)

Down-regulated or lower (13):
- SNTB2 (syntrophin beta 2)
- CDH2 (cadherin 2)
- FLOT1 (flotillin 1)
- DENR (density regulated re-initiation and release factor)
- IFNA2 (interferon alpha 2)
- CRB1 (crumbs cell polarity complex component 1)
- SEC61A2 (SEC61 translocon subunit alpha 2)
- TEF (TEF transcription factor, PAR bZIP family member)
- OXCT1 (3-oxoacid CoA-transferase 1)
- QTGAL (queuosine-tRNA galactosyltransferase)
- CAPNS1 (calpain small subunit 1)
- CDC42 (cell division cycle 42)
- PGRMC1 (progesterone receptor membrane component 1)

Set: CPC013 PC3 6H-BRD-K55536701-10.0
